# CRCGN015_HEPG2_48H:O13

Organism: Homo sapiens
Source: Harmonizome dataset Carcinogenome Chemical Perturbation Carcinogenicity Signatures
Set type: small molecule perturbation
Association: gene-small molecule perturbation associations by differential expression of gene following small molecule perturbation
Measurement: gene expression by L1000 assay

catechol 98.9 um perturbation at 48 h in HEPG2 (Carcinogenome)

Increased expression (26):
HYOU1, STAP2, UBE2A, IGHMBP2, NMT1, ATP12A, CDK2, KRT75, MUC7, REXO2, CYBRD1, NRTN, PRB4, CEP192, ZMYM1, CYTL1, KLHL11, CHAD, WEE1, SPRR1B, XPO4, LOC128966570, AGBL2, WIF1, SOX17,
RIPPLY3

Decreased expression (17):
- PECR (peroxisomal trans-2-enoyl-CoA reductase)
- PSMD10 (proteasome 26S subunit, non-ATPase 10)
- CRK (CRK proto-oncogene, adaptor protein)
- GGPS1 (geranylgeranyl diphosphate synthase 1)
- APOA2 (apolipoprotein A2)
- TM9SF3 (transmembrane 9 superfamily member 3)
- DCAF10 (DDB1 and CUL4 associated factor 10)
- GNPAT (glyceronephosphate O-acyltransferase)
- NME6 (NME/NM23 nucleoside diphosphate kinase 6)
- GPSM3 (G protein signaling modulator 3)
- TOMM20 (translocase of outer mitochondrial membrane 20)
- MT1X (metallothionein 1X)
- SREK1IP1 (SREK1 interacting protein 1)
- RBM34 (RNA binding motif protein 34)
- TBCE (tubulin folding cofactor E)
- OGFOD1 (2-oxoglutarate and iron dependent oxygenase domain containing 1)
- RNF10 (ring finger protein 10)
